Palmatine (chloride)_RPMI-7951
Homo sapiens, Harmonizome dataset Tahoe Therapeutics Tahoe 100M Perturbation Atlas

Palmatine (chloride) perturbation in RPMI-7951 cell line (Tahoe Therapeutics)

Set type: drug perturbation
Association: gene-drug perturbation associations by differential expression of gene following drug perturbation
Measurement: gene expression by RNA-seq

Increased expression (100):
STC1, ANXA2, SMAD3, WWTR1, NPAS2, SVIL, DCBLD2, HSP90AB1, TGM2, STAT1, SPTBN1, CTSB, ITGB1, EIF2AK2, CLIC4, FAT1, IFIT3, NRP1, NRIP1, LDHA, EXT1, PLOD2, TNNC1, COL5A3, TMEM178B,
GAPDH, SERPINE1, CD44, PTK2, HIVEP3, MX1, HLA-E, PALM2AKAP2, IFIH1, ECE1, HSPA8, HNRNPA2B1, NCOA7, YWHAZ, NAMPT, IL6ST, APLP2, SERBP1, PSD3, ZBTB38, RIGI, WAC, PARP14, IFI44L, MACF1,
ENO1, DST, FLNB, HNRNPU, IFIT1, SLC39A14, HSP90AA1, RSAD2, PHC2, ARRDC3, AOPEP, CREB5, ZNFX1, PABPC1, HIF1A, PLAT, KPNA4, DDX60L, MED13L, ACTR2, DARS1, OAS3, CTNNB1, MICAL2, ELL2,
FRMD4A, PUM1, UBC, GFPT2, SMYD3, DSCAM, BZW1, DNAJC5, RPLP1, HDAC8, OGT, LRBA, MGAT5, SQSTM1, AFAP1, TRIM14, VPS13B, HPCAL1, NFATC2, MYH9, ATP2B4, TPM4, NR3C1, MSN, HELZ

Decreased expression (100):
- COL1A1 (collagen type I alpha 1 chain)
- NDRG1 (N-myc downstream regulated 1)
- CDH13 (cadherin 13)
- COL6A2 (collagen type VI alpha 2 chain)
- HSPA5 (heat shock protein family A (Hsp70) member 5)
- TMSB10 (thymosin beta 10)
- COL6A1 (collagen type VI alpha 1 chain)
- FN1 (fibronectin 1)
- HSP90B1 (heat shock protein 90 beta family member 1)
- KCNMA1 (potassium calcium-activated channel subfamily M alpha 1)
- COL1A2 (collagen type I alpha 2 chain)
- GBE1 (1,4-alpha-glucan branching enzyme 1)
- MMP12 (matrix metallopeptidase 12)
- HLA-B (major histocompatibility complex, class I, B)
- P4HB (prolyl 4-hydroxylase subunit beta)
- COL5A1 (collagen type V alpha 1 chain)
- INHBA (inhibin subunit beta A)
- EML5 (EMAP like 5)
- ITPR1 (inositol 1,4,5-trisphosphate receptor type 1)
- ZEB1 (zinc finger E-box binding homeobox 1)
- CXCL8 (C-X-C motif chemokine ligand 8)
- MAGI2 (membrane associated guanylate kinase, WW and PDZ domain containing 2)
- TPM1 (tropomyosin 1)
- SLC24A3 (solute carrier family 24 member 3)
- TMEM158 (transmembrane protein 158)
- RBMS3 (RNA binding motif single stranded interacting protein 3)
- GRB10 (growth factor receptor bound protein 10)
- CD109 (CD109 molecule)
- VCAN (versican)
- DIP2C (DIP2 acetate--CoA ligase C (putative))
- UBE2E2 (ubiquitin conjugating enzyme E2 E2)
- HDLBP (high density lipoprotein binding protein)
- GOLGA4 (golgin A4)
- SPARC (secreted protein acidic and cysteine rich)
- PDE4D (phosphodiesterase 4D)
- PDIA5 (protein disulfide isomerase family A member 5)
- ARL4C (ARF like GTPase 4C)
- AHNAK (AHNAK nucleoprotein)
- PDIA3 (protein disulfide isomerase family A member 3)
- ADAM12 (ADAM metallopeptidase domain 12)
- APCDD1L (APC down-regulated 1 like)
- KCNMB3 (potassium calcium-activated channel subfamily M regulatory beta subunit 3)
- RRBP1 (ribosome binding protein 1)
- COL5A2 (collagen type V alpha 2 chain)
- IGFBP5 (insulin like growth factor binding protein 5)
- ACTG1 (actin gamma 1)
- COL7A1 (collagen type VII alpha 1 chain)
- F3 (coagulation factor III, tissue factor)
- POTEF (POTE ankyrin domain family member F)
- LMNA (lamin A/C)
- IQCJ-SCHIP1 (IQCJ-SCHIP1 readthrough)
- RFX8 (regulatory factor X8)
- RPS21 (ribosomal protein S21)
- ROBO1 (roundabout guidance receptor 1)
- TGFBI (transforming growth factor beta induced)
- GNB1 (G protein subunit beta 1)
- SYNDIG1 (synapse differentiation inducing 1)
- P4HA2 (prolyl 4-hydroxylase subunit alpha 2)
- MAML3 (mastermind like transcriptional coactivator 3)
- LMAN1 (lectin, mannose binding 1)
- SEC61A1 (SEC61 translocon subunit alpha 1)
- GARS1 (glycyl-tRNA synthetase 1)
- ADAMTS6 (ADAM metallopeptidase with thrombospondin type 1 motif 6)
- GNAS (GNAS complex locus)
- PLOD1 (procollagen-lysine,2-oxoglutarate 5-dioxygenase 1)
- POU2F2 (POU class 2 homeobox 2)
- MT2A (metallothionein 2A)
- WNT5A (Wnt family member 5A)
- CCDC91 (coiled-coil domain containing 91)
- ANKRD11 (ankyrin repeat domain 11)
- SPOCK1 (SPARC (osteonectin), cwcv and kazal like domains proteoglycan 1)
- MAP4 (microtubule associated protein 4)
- TPST1 (tyrosylprotein sulfotransferase 1)
- PRRX1 (paired related homeobox 1)
- HLA-C (major histocompatibility complex, class I, C)
- BCAT1 (branched chain amino acid transaminase 1)
- TMEM131 (transmembrane protein 131)
- DNAJC3 (DnaJ heat shock protein family (Hsp40) member C3)
- MTSS1 (MTSS I-BAR domain containing 1)
- RAB2A (RAB2A, member RAS oncogene family)
- C1R (complement C1r)
- ENO2 (enolase 2)
- TMEM165 (transmembrane protein 165)
- PTMA (prothymosin alpha)
- FTL (ferritin light chain)
- SPDYA (speedy/RINGO cell cycle regulator family member A)
- SOX5 (SRY-box transcription factor 5)
- COLEC10 (collectin subfamily member 10)
- GFPT1 (glutamine--fructose-6-phosphate transaminase 1)
- EGR1 (early growth response 1)
- APOLD1 (apolipoprotein L domain containing 1)
- NHS (NHS actin remodeling regulator)
- SCD (stearoyl-CoA desaturase)
- ANO10 (anoctamin 10)
- MAP4K3 (mitogen-activated protein kinase kinase kinase kinase 3)
- CA12 (carbonic anhydrase 12)
- TENT5A (terminal nucleotidyltransferase 5A)
- PEAK1 (pseudopodium enriched atypical kinase 1)
- ANKRD12 (ankyrin repeat domain 12)
- S100A9 (S100 calcium binding protein A9)
